Organism: Homo sapiens
Source: Harmonizome dataset LINCS L1000 CMAP Signatures of Differentially Expressed Genes for Small Molecules
Set type: small molecule perturbation
Association: gene-small molecule associations by differential expression of gene following small molecule perturbation
Measurement: gene expression by L1000 assay

Increased expression (16):
- AUTS2 (activator of transcription and developmental regulator AUTS2)
- H2BC12L (H2B clustered histone 12 like)
- H1-2 (H1.2 linker histone, cluster member)
- SMYD3 (SET and MYND domain containing 3)
- MAN1A1 (mannosidase alpha class 1A member 1)
- TPD52L1 (TPD52 like 1)
- H2AC6 (H2A clustered histone 6)
- ADI1 (acireductone dioxygenase 1)
- TFRC (transferrin receptor)
- CDC50B (cell division cycle 50 P4-ATPase accessory subunit B)
- OSR2 (odd-skipped related transciption factor 2)
- NID2 (nidogen 2)
- HK2 (hexokinase 2)
- H2BC12 (H2B clustered histone 12)
- ENPP2 (ectonucleotide pyrophosphatase/phosphodiesterase 2)
- NDNF (neuron derived neurotrophic factor)

Decreased expression (37):
- ARL4C (ARF like GTPase 4C)
- BICC1 (BicC family RNA binding protein 1)
- CCL2 (C-C motif chemokine ligand 2)
- CD44 (CD44 molecule (IN blood group))
- CEACAM6 (CEA cell adhesion molecule 6)
- CFLAR (CASP8 and FADD like apoptosis regulator)
- CXCL8 (C-X-C motif chemokine ligand 8)
- EDN1 (endothelin 1)
- FXYD2 (FXYD domain containing ion transport regulator 2)
- GLRX (glutaredoxin)
- GNG11 (G protein subunit gamma 11)
- HMGCS1 (3-hydroxy-3-methylglutaryl-CoA synthase 1)
- HMOX1 (heme oxygenase 1)
- HOPX (HOP homeobox)
- HOXA5 (homeobox A5)
- HOXB7 (homeobox B7)
- ITGB5 (integrin subunit beta 5)
- KRT7 (keratin 7)
- MAFB (MAF bZIP transcription factor B)
- MAFF (MAF bZIP transcription factor F)
- MLLT11 (MLLT11 transcription factor 7 cofactor)
- MLPH (melanophilin)
- NRP1 (neuropilin 1)
- PDZK1 (PDZ domain containing 1)
- PLAAT4 (phospholipase A and acyltransferase 4)
- PPARG (peroxisome proliferator activated receptor gamma)
- RAP1GAP (RAP1 GTPase activating protein)
- RCN1 (reticulocalbin 1)
- RGS2 (regulator of G protein signaling 2)
- SLC3A1 (solute carrier family 3 member 1)
- SLC4A4 (solute carrier family 4 member 4)
- SPRY2 (sprouty RTK signaling antagonist 2)
- TCIM (transcriptional and immune response regulator)
- TFPI2 (tissue factor pathway inhibitor 2)
- TNFAIP2 (TNF alpha induced protein 2)
- VAV3 (vav guanine nucleotide exchange factor 3)
- VCAN (versican)

Gene list: BRD-K36363294_I-BET151_A549_24_h_1.11_um
